Gene set: MGS1208 Murine age8wk gastroc casting immobilized d7 v contralateral control GSE25908
Species: Mus musculus
Database: Enrichr library SysMyo Muscle Gene Sets
Study: GSE25908
Set type: genes differentially expressed in disease samples or models against controls
Resource: http://sys-myo.rhcloud.com/

Down-regulated or lower (188):
1110020A21Rik 2310065F04Rik 2900009J06Rik 5033430I15Rik Abcb4 Abhd18 Ablim1 Acaa2 Acads Acadvl Acot13 Acsl1 Actc1 Adamtsl5 Adk Adprhl1 Akap1 Alas1 Alpk3 Amhr2 Anapc15-ps Atp2a2 BC048679 Bcs1l Bdh1
Bola3 Capn3 Casq2 Ccng1 Ckmt2 Cmc2 Coq10a Cox19 Ctnna3 Cyc1 Cyp26a1 Dapp1 Dcakd Dffa Dhodh Dhrs7c Dlat Dlst Dmac2 Dok5 Dtna Dusp10 Dusp18 Dusp8 Emx1
Ephb3 Esrra Esrrb Esrrg Evc Fbn2 Fbxl17 Fgfrl1 Fhl2 Fitm2 Fndc5 Frat2 Fzd10os Gfm2 Gm11716 Gsto1 H19 Hadha Hccs Homer1 Homer2 Hsdl2 Hspa1l Ibtk Idh2
Ier5 Ift81 Igsf1 Inpp4b Iqsec2 Itgb1bp2 Jam3 Kcna7 Kcnma1 Kdr Large1 Ldhb Lgi1 Loxl4 Lrrc39 Lyrm1 Mapkapk2 Mavs Mdh1 Mettl16 Mettl17 Mfn1 Mims1 Mlxipl Mrpl12
Mrpl34 Mrps9 Msl3 Mtfp1 Mtres1 Myh2 Myh3 Myl2 Myl3 Myom3 Myoz2 Naalad2 Ndufa8 Ndufaf1 Ndufs8 Nlrc3 Nup133 Ogfod3 Ostm1 Oxct1 P2ry1 P2ry2 P3h2 Padi2 Pank1
Pcp4l1 Pdhx Pdlim1 Pdss2 Perm1 Pigo Plaat3 Polr2m Ptgr2 Ptpmt1 Ptx4 Rab15 Rbm38 Rcan2 Rmdn1 Rngtt Rtn4ip1 Scube2 Sdhb Sdhc Sel1l3 Sirt3 Slc25a19 Slc38a3 Slc66a2
Slco3a1 Smtnl1 Snrpn Sod2 Sorbs1 Spr Spsb4 St3gal3 St3gal5 Tecta Polk Tfrc Timm21 Tmem132a Tmem204 Tmem65 Tmem70 Tnik Tnnc1 Tnni1 Tnnt1 Tomm40l Tpm2 Trak1 Trmt2b
Trp53inp2 Tuba8 Ube2ql1 Vegfa Vegfb Vgll2 Wfs1 Yipf7 Zc2hc1b Zfp354c Zfp385a Zfp385b Zfp770
